BA-71-BE32_10uM
Homo sapiens, Harmonizome dataset NIBR DRUG-seq U2OS MoA Box Gene Expression Profiles

Dose=10uM, Sad-448, Cannabinoid CB1 Agonists;Cannabinoid CB2 Agonists targeting CNR1 (Novartis, 9828471)

Link: https://pubchem.ncbi.nlm.nih.gov/compound/9828471
Set type: drug perturbation
Association: gene-drug perturbation associations by differential expression of gene following drug perturbation
Measurement: gene expression by RNA-seq

Increased expression (2):
FKBP1A GAPDH
